Organism: Homo sapiens
Source: Harmonizome dataset LINCS L1000 CMAP Chemical Perturbation Consensus Signatures
Set type: small molecule perturbation
Association: gene-small molecule associations by differential expression of gene following small molecule perturbation
Measurement: gene expression by L1000 assay

Increased expression (246):
LRPAP1, MLEC, GADD45A, GCGR, ARID3B, CELP, HTATSF1, CSNK2A2, CPSF4, ARID3A, ITSN1, SLC35C1, RPL41, RNF31, TNFAIP1, PCYOX1, FKRP, DMRT1, SLC43A1, CTIF, NUP133, AOC3, KIF2C, WDR1, OSBPL9,
UNC119B, EEIG1, RPL23A, NR0B2, KIF21B, CRYAB, DHPS, KIF3C, NENF, MYH11, EEF1A1, SHISAL1, SF3B2, RPS15, CRHR1, CES1, NAP1L3, TAC3, ATP1B1, PTPN11, GPR35, SLC22A1, SND1, CDO1, C11orf24,
LTA, GNL1, GRK6, SSBP3, STIM1, CHIT1, AGT, DHRS1, ABCA11P, RGN, SREK1IP1, DOK4, SLC17A9, PITRM1, CTRL, ACSM5, DRAP1, FURIN, TUBB2A, PRMT2IP, CLIP2, RPS18, PPM1G, AURKC, PRKD2,
FAM168B, ATP5F1A, LY6G6D, SLC27A5, CRY2, NHLH2, ZCCHC24, IVNS1ABP, ST6GAL1, TUBA4A, MCC, SCMH1, GLI3, ARHGAP35, DNAJA4, TMCC2, SYPL1, RPL7, YES1, ALDH18A1, HSP90B2P, CCT7, BLCAP, HADHB, GLG1,
PRL, CORO2B, SPTBN1, ATP13A2, SAMD9, MUC13, KCNQ1DN, KIF1C, ACVR2A, PTPN1, SLC22A7, CYTH2, PDGFRB, AOPEP, GPI, TUT4, MFGE8, ILK, EIF5B, CDK9, TLX2, RND2, IDH3B, FBXL2, BICRA,
MYBPC3, RPS7, ADAMTS2, STK11, EHBP1, NRDC, IRGQ, CLIP3, CFL1, CEACAM1, TYRO3, RPS8, ELAVL2, PTH1R, TFF2, RPS11, ENC1, MPRIP, ATP8B2, KDM1A, PABPC4, APBB1, INPP5A, PARP1, CSF2,
POLG, RIMS3, MAPK1IP1L, HAS1, SLC22A17, RPS19, IQGAP1, PLCD1, SLC10A1, TRIM28, WAC, NUCLEOLIN, CPA1, YBX1, PNN, HOXA1, RUNDC3A, CDR2L, KDM8, KIDINS220, CDS2, EIF4G3, RPL37A, PAFAH1B1, TMPRSS6,
NCOA3, KDM5C, EPS8L2, RPRM, H2AZ2, SYNE2, C8B, TBC1D2B, MYLK, CYP3A4, NDRG3, RBM42, PINK1, DHX9, MAVS, FOSB, BRMS1, RAB6B, PLA2G2D, FBXO46, CPN2, LMTK1, VPREB1, LRRN2, NSD3,
HSD17B6, CBX6, EIF6, NR1I2, LGR4, RPS23, PREB, FABP1, IMPDH2, TRO, VRK3, ESPL1, ALDH7A1, TCEAL4, GLRX, WWC2, HSP90AB1, KCNH2, GRB14, CRYAA, NRG1, FNDC4, TTR, NIPAL3, DCX,
PITPNM1, CLPB, FGL1, RAB27B, TMPRSS15, RPL13, OGDHL, SLC43A3, STAT3, MAST3, SERPING1, MSL1, GTF3C5, AKAP9, WIPF2, ADA, STMN2, OASL, IGF2-AS, ANP32B, ATP1A1

Decreased expression (302):
MGST2, ZBTB24, ATF5, VDAC1, CD320, TYRP1, TRIM48, RANBP17, TMEM268, MMP27, CD86, KRTAP2-4, PLGRKT, H4C1, HLA-DRB6, FGL2, MRPL40, HSD17B11, FOXF2, SFMBT1, CENPU, EMP2, HLA-DPA1, FRK, CLEC7A,
DCLK2, CNTN5, WRNIP1, RPS27A, RPL22, GSTCD, FCGR2A, SNX29, TPSAB1, SYK, KLRB1, ERI2, SPIN2A, SLC5A4, MYEF2, CLEC4A, DPEP2, KIF13A, LAMA1, NIPSNAP3B, LYZ, HLA-DMA, FOXN3-AS2, TYR, EN2,
H2BC15, CNDP2, FCER1A, ALDH3B2, DSC1, SNRPF, CASP1, EXPH5, DAB2, MOCOS, DIO2, FBN2, FCGBP, CD207, CD1E, AMOT, TXNRD3, TPK1, FOXF1, ZIC4, AKR7A2, MLANA, LY6G6C, MMP20, FCGR2B,
CLEC1A, ITGAM, GAGE1, CD63, CTSC, PPCS, EGLN3, TTC22, SIGLEC7, HLA-DMB, DCT, CSF2RB, CDC45, MARCHF1, SLC68A1, OCA2, FAABTP, SORCS3, EOLA2-DT, COL8A2, TLR5, GRM5, FCF1, ACKR4, FRAS1,
MMP1, RAB11A, CYP19A1, FBXO4, GDNF, UBR7, SULT1E1, CEMIP, CRHR2, THAP7, REL, MC5R, TSPYL1, OR2B2, LORICRIN, FRMD4A, TBX5, EPHX3, SLC45A2, THAP10, PAFAH2, TRADD, RASGRF1, KRT33B, SCAF4,
ECI1, S1PR5, MYOC, SCAND1, DYNC2H1, MKS1, RPAIN, CYP2U1, ALOX5, RGS1, HLA-DRA, LCE2B, ROBO1, SPINK5, TRPV5, NALF2, BIRC3, SHOX2, HYDIN, ADAP2, ADAM8, FJX1, CD1A, SLC9A2, NCF4,
CD1B, PRR13, ASB4, SMO, CD55, ZNF362, KRTAP1-3, ABCA12, IFNA14, SIX3, CALML5, MCOLN3, NDUFA6, CORIN, ORC4, CASQ1, ZBTB20, FCGR3B, PVT1, RAI14, ATOX1, SKP2, LOC100130331, RPS15A, LHCGR,
ZNF205-AS1, SLC6A14, DSG1, SCTR, HFE, NPY6RP, C1orf21, TYROBP, TUBAL3, IFNA5, GPR87, PTK6, KIR2DL4, CFAP44, NFE2L3, HLA-DQB2, ERAP2, MTRR, SP110, FSTL1, ENTPD1, ADGRG6, SMPD2, BARD1, GOLGA6A,
G3BP1, KRT2, NUP42, BCL2A1, TGFA, MCM5, RAMP3, HEXA-AS1, ZNF280B, LATS1, RBMS2, CD209, CDKN2C, FMO1, NIT2, LLPH, SLC28A2, CARD9, ZNF354A, TTC21B, SLC24A1, SLC38A6, CBFB, MED31, CYSLTR2,
GUCY2F, GNG10, KRTAP4-7, ING4, NAIP, CPLANE1, PAX4, GABRA4, MOB3B, DYNLRB1, PDCD6, ADAMTS9, TLR8, TFPI2, LHX1, BIRC2, CCDC82, SSX7, PCLO, TM6SF1, SDF2L1, OR5I1, ARHGAP25, ABI3BP, RAB32,
RIMS1, HCN4, ARAP2, CLDN4, NPVF, KRT31, MRE11, UBQLN2, ADORA3, FBXL7, CYP7B1, HEMK2, PMEL, SLC5A7, PSMB2, POLE2, NME6, KCNK7, ADAMTS12, FAM66D, GUCY1B2, MLH3, ZNF84, CELSR1, RAB40AL,
KRABD4, RPS3A, EPHB4, SUPT3H, ATM, CD302, ZNF750, CABP5, CC2D2B, PRIM1, VAMP8, ZNF652, FGF2, PIK3IP1, H3C1, ADAT1, SYNJ2BP, TNFRSF11A, EGOT, OSTM1, TEX11, FSTL4, NXN, SPINT3, TAS2R8,
CD163, CNOT2

Set: BRD-K03599766
